# GSE143782 3 V 5 CALCITRIOL HUMAN

Organism: Homo sapiens
Source: Enrichr library RummaGEO DrugPerturbations 2025
Set type: genes differentially expressed after treatment with a drug or compound
Resource: https://rummageo.com/

Up-regulated or higher (24):
- ADHFE1 (alcohol dehydrogenase iron containing 1)
- AKIRIN1 (akirin 1)
- ARHGAP25 (Rho GTPase activating protein 25)
- CRYBG2 (crystallin beta-gamma domain containing 2)
- CYP19A1 (cytochrome P450 family 19 subfamily A member 1)
- CYP24A1 (cytochrome P450 family 24 subfamily A member 1)
- CYP3A4 (cytochrome P450 family 3 subfamily A member 4)
- EFL1 (elongation factor like GTPase 1)
- ENPEP (glutamyl aminopeptidase)
- FER1L6 (fer-1 like family member 6)
- GMNN (geminin DNA replication inhibitor)
- KLK6 (kallikrein related peptidase 6)
- NBPF1 (NBPF member 1)
- NEURL3 (neuralized E3 ubiquitin protein ligase 3)
- PDE3B (phosphodiesterase 3B)
- PRSS33 (serine protease 33)
- RAI2 (retinoic acid induced 2)
- RARRES2 (retinoic acid receptor responder 2)
- S100G (S100 calcium binding protein G)
- SEC14L1 (SEC14 like lipid binding 1)
- SRI (sorcin)
- SULF1 (sulfatase 1)
- TCAF1 (TRPM8 channel associated factor 1)
- TRPV6 (transient receptor potential cation channel subfamily V member 6)

Study: GSE143782
